Organism: Homo sapiens
Source: Enrichr library LINCS L1000 Chem Pert
Set type: genes differentially expressed after treatment with a drug or compound
Resource: https://clue.io/

Up-regulated or higher (84):
MCTP1, GINS2, BCL10, NPR2, LEPR, GNAT1, RGS9, KHDRBS1, GFAP, ATP2B1, KCNA10, COPS7B, AVEN, NPM3, QKI, CCKBR, PPP1CA, NPM1, LPCAT4, PIGF, RAB3GAP2, NOX4, MACO1, PGGT1B, DKK3,
NRXN2, ZNF451, NPAS2, TGM2, DTNA, TM4SF1, LMX1B, MTMR7, IDUA, KCNK1, IRF5, NCR3, NSDHL, DPT, ITGB2, KIF5C, NBR1, MT1G, NSUN6, TUBB6, SHTN1, AUP1, TAOK2, LRPAP1, IL15,
KCNA2, ZKSCAN4, CAPN10, MFNG, ITPR1, AKR1C3, FAM193B, PTMA, TBC1D1, SULT1E1, KLHL26, PAGR1, PRAMEF11, MEIS3P1, ARHGAP12, DCAF11, ALDH4A1, DRD1, COPS8, ITPK1, COLQ, ZNF83, ITGA2, ABR, MAP2K2,
KRT84, TAF6, HAVCR1, COX7A2, MARCHF1, TCF12, PSAP, TAF4, JUN

Down-regulated or lower (87):
- AAGAB (alpha and gamma adaptin binding protein)
- ACAA1 (acetyl-CoA acyltransferase 1)
- AKT3 (AKT serine/threonine kinase 3)
- AP3D1 (adaptor related protein complex 3 subunit delta 1)
- ARID4B (AT-rich interaction domain 4B)
- ASAP3 (ArfGAP with SH3 domain, ankyrin repeat and PH domain 3)
- ASGR2 (asialoglycoprotein receptor 2)
- ASIC2 (acid sensing ion channel subunit 2)
- ATXN7L1 (ataxin 7 like 1)
- AURKA (aurora kinase A)
- BBS4 (Bardet-Biedl syndrome 4)
- BBX (BBX high mobility group box domain containing)
- BCLAF1 (BCL2 associated transcription factor 1)
- BCR (BCR activator of RhoGEF and GTPase)
- BHMT (betaine--homocysteine S-methyltransferase)
- BMP8B (bone morphogenetic protein 8b)
- BRCA2 (BRCA2 DNA repair associated)
- BRD7 (bromodomain containing 7)
- C2CD2 (C2 calcium dependent domain containing 2)
- CD6 (CD6 molecule)
- CDC40 (cell division cycle 40)
- CDH4 (cadherin 4)
- CDHR1 (cadherin related family member 1)
- CENPM (centromere protein M)
- CENPS (centromere protein S)
- CHIC2 (cysteine rich hydrophobic domain 2)
- CHRM5 (cholinergic receptor muscarinic 5)
- CLDN7 (claudin 7)
- COL11A2 (collagen type XI alpha 2 chain)
- COL19A1 (collagen type XIX alpha 1 chain)
- CREB1 (cAMP responsive element binding protein 1)
- CREBBP (CREB binding lysine acetyltransferase)
- CROCC (ciliary rootlet coiled-coil, rootletin)
- CSTF2T (cleavage stimulation factor subunit 2 tau variant)
- DCAF6 (DDB1 and CUL4 associated factor 6)
- DICER1 (dicer 1, ribonuclease III)
- DPYSL3 (dihydropyrimidinase like 3)
- DST (dystonin)
- DUSP3 (dual specificity phosphatase 3)
- EGFL6 (EGF like domain multiple 6)
- EIF2B3 (eukaryotic translation initiation factor 2B subunit gamma)
- EPHA7 (EPH receptor A7)
- ERAP1 (endoplasmic reticulum aminopeptidase 1)
- ESR1 (estrogen receptor 1)
- FAM149B1 (family with sequence similarity 149 member B1)
- FBXO11 (F-box protein 11)
- FOXG1 (forkhead box G1)
- GATA3 (GATA binding protein 3)
- HDC (histidine decarboxylase)
- HEMK1 (HemK methyltransferase 1, mitochondrial release factors N(5)-glutamine)
- HERC6 (HECT and RLD domain containing E3 ubiquitin protein ligase family member 6)
- HINT1 (histidine triad nucleotide binding protein 1)
- HLA-DMA (major histocompatibility complex, class II, DM alpha)
- HLA-DOA (major histocompatibility complex, class II, DO alpha)
- HLF (HLF transcription factor, PAR bZIP family member)
- HLTF (helicase like transcription factor)
- HOXD11 (homeobox D11)
- HSPH1 (heat shock protein family H (Hsp110) member 1)
- IFNA2 (interferon alpha 2)
- IGHM (immunoglobulin heavy constant mu)
- INTS3 (integrator complex subunit 3)
- KIAA0753 (KIAA0753)
- KIF14 (kinesin family member 14)
- KIRREL1 (kirre like nephrin family adhesion molecule 1)
- LINC01565 (long independently transcribed non-coding RNA 1565)
- MELK (maternal embryonic leucine zipper kinase)
- NOS3 (nitric oxide synthase 3)
- NRAS (NRAS proto-oncogene, GTPase)
- NUP133 (nucleoporin 133)
- NUSAP1 (nucleolar and spindle associated protein 1)
- PLA2G15 (phospholipase A2 group XV)
- PSMA7 (proteasome 20S subunit alpha 7)
- PSMD2 (proteasome 26S subunit ubiquitin receptor, non-ATPase 2)
- PTK2B (protein tyrosine kinase 2 beta)
- RAB27A (RAB27A, member RAS oncogene family)
- RFX5 (regulatory factor X5)
- SH3BP5 (SH3 domain binding protein 5)
- SIRT3 (sirtuin 3)
- SLC19A4P (solute carrier family 19 member 4, pseudogene)
- STAT5B (signal transducer and activator of transcription 5B)
- TBC1D9B (TBC1 domain family member 9B)
- TMEM258 (transmembrane protein 258)
- TNFRSF4 (TNF receptor superfamily member 4)
- YWHAH-AS1 (YWHAH antisense RNA 1)
- ZNF586 (zinc finger protein 586)
- ZSCAN12 (zinc finger and SCAN domain containing 12)
- ZSCAN16 (zinc finger and SCAN domain containing 16)

Gene list: CPC014 PC3 6H-e3380-10.0
